SLC9B1
Homo sapiens, Harmonizome dataset LINCS L1000 CMAP CRISPR Knockout Consensus Signatures

solute carrier family 9, subfamily B (NHA1, cation proton antiporter 1), member 1. The protein encoded by this gene is a sodium/hydrogen exchanger and transmembrane protein. Highly conserved orthologs of this gene have been found in other mammalian species. The expression of this gene may be limited to testis. Multiple transcript variants encoding different isoforms have been found for this gene. [provided by RefSeq, Jul 2010] (NCBI Entrez Gene Database, 150159)

Link: https://ncbi.nlm.nih.gov/gene/150159
Set type: gene perturbation
Association: gene-gene associations by differential expression of gene A following perturbation of gene B
Measurement: gene expression by L1000 assay

Increased expression (250):
GNAS, CXCL9, PTK2, CXCL10, ID1, LOX, SIRT3, RCN2, CHKB, CPVL, RAD23B, TPM4, NMU, IDO1, GLUL, CXCL11, CSRP3, CP, TMEM230, SCD, ASPH, RNF130, MXRA7, CCNA2, TRAM1,
DCK, RGCC, PRKAR2B, GBP1, KRT19, IFRD2, SELENOP, ID3, SPTSSA, CLEC2B, CPE, SC5D, CALD1, TGFBR2, TMEM126B, CEL, HACD1, YME1L1, PDP1, GSTM3, CAPRIN1, SERPINF1, ITGA6, COL10A1, VTCN1,
GET1, H1-2, NHS, RPS5, NRGN, EHF, HS2ST1, SDC2, HACD3, HLTF, SEC23A, KLHDC3, SRP9, H1-0, PCP4, ANP32A, PRSS8, SELENOF, CREB1, MGAT4B, SVIL, EVI2A, GPR88, GGH, ENC1,
SLC38A2, COMP, GALNT3, ATAD2, LAPTM4B, GAS1, GLO1, ANPEP, CCNB1IP1, LRBA, SH3GLB2, MEIS2, DEK, FAM3C, MAT2B, EIF2S2, CFI, SNCA, PCLAF, MARCHF7, MAP7, SUMO1, DNASE2, CYBRD1, GRK2,
PPP3CA, H1-10, COLEC12, MEX3D, MAPK1, SERPINI1, IFITM3, GNG10, PPP2R5C, CA2, FASN, EPAS1, LRRC15, MECOM, NPY, CNN3, SEMA3C, CAPZB, PLAU, CD2, CADM1, PIGP, SGPP1, MPZL2, ANXA3,
PITX1, CCL14, PKM, SNAI2, NVL, CRLF1, MAPK14, TMEM50B, PLS3, TSPAN6, METTL5, APOA1, C1RL, DUT, SLC30A5, GASK1B, TMEM165, RDX, TTC3, CTSB, TGFB1, TMEM14B, KIF1B, NPTN, GTF2A2,
SPON1, SORT1, BAD, CD164, NNT, SCARB2, HIRA, CD99, BAG2, CDC42, CAMK2N1, GANAB, GBP2, PER3, FOLR1, DEAF1, PRKRA, LTF, EBAG9, SST, SERPINB8, TIMP3, PEA15, ANKS1B, DENND5A,
SSX2IP, MMP11, TYMS, ESRP1, WASF1, PGGHG, HHEX, SET, ACTN1, CLIC3, DEGS1, ARMC1, EXOC5, CHI3L1, USP34, RAB23, ATXN10, MMD, TMEM135, HMGN1, SLC25A14, EPCAM, DONSON, POLR2D, GGCX,
GNAO1, BCAP29, SOD2, NDFIP1, YIPF5, CDKN3, PTTG1, PLA2G2A, ADAMDEC1, SLC9D1, H2AX, ATF1, FCGR2A, CNBP, TM7SF2, PDE10A, TCEAL9, PRNP, TMEM158, CLDN4, SELENBP1, MAN1A2, GPX1, SLC16A1, EEF1E1,
PLOD2, DAZAP2, FPGS, NSMF, C1QTNF3, EFEMP1, CDK2AP1, ARL6IP5, TCL1A, SELENOT, MGAT4A, IL6ST, GFUS, TLR1, KLF9, CITED2, MCUB, SLBP, MSMO1, ARPC5, PAICS, GCHFR, SNX10, DEPDC1, CNIH4

Decreased expression (250):
GAPDH, TFF3, MX1, GLOD4, IFI27, SCGB2A2, MT1X, MGLL, ISG15, PAPSS2, CXCL5, IFI6, HSPB8, HSPA1A, NTRK2, IER5, CEACAM5, SCGB1D2, MATN2, PLA1A, IFIT1, NFATC3, SPINK1, CRABP1, GPX2,
CSRP2, ISG20, BIRC3, IFIT3, DUSP5, LGALS3BP, S100A11, IKBKE, PELI1, ANO1, PDZK1, SYNM, MT1E, MUC5B, MT1H, TFF1, USP7, MT1HL1, CEACAM7, LRP4, RUNX3, HPGD, CDKN1A, SRGN, SLC12A2,
AKR1B10, GPM6B, HERC5, HERC6, IRF9, MX2, EEF1A2, PTPRN2, FGFR1, SEMA5A, RND3, TTC39A, PHLDA1, RAB11FIP1, AKAP12, TENT5A, HMGCS2, PTEN, OXTR, PSMD11, ADGRG2, GOLGA8H, SEMA6A, SNX11, COL14A1,
PTHLH, UPP1, NTS, RRAGD, RET, MID1, ALCAM, HSD17B2, HEATR1, TYRP1, REX1BD, CCL21, CYP4B1, RRAD, ARHGEF40, ABLIM1, IGF2BP2, GPR137B, FZD10, BEX1, PIR, MBD1, NEFH, SRD5A1, TGFA,
MYH11, PARP12, CLDN5, IGFBP4, EDNRB, CXCL14, IGFBP6, MIA, IFI44L, MT2A, MT1F, VWF, FGB, TMEM176B, CES1, PUF60, HMOX1, ANK2, SWAP70, CA12, TCN1, DDB2, GSTP1, ETV5, POLR3G,
LY6D, MT1G, SASH1, AQP3, CFDP1, MTUS1, GAREM1, PLA2G4C, SUV39H1, GLA, RELB, NES, CNOT4, SPRR2B, IGF1R, AHNAK2, TCF7, CRYAB, CALCA, OAS1, RAPGEF5, IL7R, MAGEA3, ABCA3, SH2B2,
TNFAIP3, KBTBD11, VEGFD, GCNT3, DEFB4A, TAC1, CXCL6, RABEP2, SLC75A1, ELF1, OASL, APOLD1, PLCE1, CFD, TKTL1, HOMER1, RHOF, CALML3, CTSW, FGF2, PLCB4, MFAP3L, MYBPC1, BPIFA1, NRCAM,
AFF1, ICAM2, TACC2, OAS2, BCAS1, ACKR1, TUBB2B, TGFBR3, ARL14, IL1R2, TSLIG3A, LAMP3, MAGEA1, GSPT2, AATF, FHL2, YY1AP1, PDGFA, INSR, ROBO1, HEPH, SP2, SRPX, NUP93, SP110,
EDN3, FGA, TCIM, SOD3, RBM6, CAPN6, RELN, ADO, GBA1LP, OPHN1, UBR4, CLU, CD93, FIS1, MAP4K4, TUBB2A, CH25H, RCAN1, CCL20, CXCL2, HYOU1, HTATIP2, ATP1A2, TMEM255A, SFTPA2,
KLK13, SERPINB4, MGP, SCD5, TM4SF4, GSTK1, TNIP1, MLPH, NOTCH2NLA, KCNJ16, ZMAT3, FGL1, TRIM36, LSM5, HLA-F-AS1, COL4A1, APOD, ZNF185, PFKFB3, ADAT1, CRYBG1, GRWD1, IFIT5, NPAS2, PYCARD
